Gene set: AB-12-PP61_10uM
Species: Homo sapiens
Database: Harmonizome dataset NIBR DRUG-seq U2OS MoA Box Gene Expression Profiles
Description: Dose=10uM, 4-(2,6-difluoro-4-(3-(1-(piperidin-4-yl)-1H-pyrazol-4-yl)quinoxalin-5-yl)benzyl)morpholine, Jak2 Inhibitors targeting JAK1, JAK2, JAK3, TYK2 (Novartis, 46398810)
Link: https://pubchem.ncbi.nlm.nih.gov/compound/46398810
Set type: drug perturbation
Association: gene-drug perturbation associations by differential expression of gene following drug perturbation
Measurement: gene expression by RNA-seq

Increased expression (249):
EIF4EBP1 UPP1 DDIT4 SLC3A2 SQSTM1 RPL31 ECI1 PHGDH BLVRB ATF4 TRIB3 FTL UBC RPS2 NUPR1 SLC1A5 RPL18A ITM2C CDPF1 S100A6 RPS18 RPS5 RPL19 RPL28 PCK2
RPL37 MRPL13 SURF1 FTH1 FAU RPS19 GRN DPM3 GDF15 PYCR1 SDC4 NOP53 RPL15 FDPS MT2A VIM RPS15 RPL13A LARP6 CHAC1 FBXW5 RACK1 CDC20 CD63 TXNRD2
PRDX5 BAX VGF DHCR7 ATP6V0B GPX4 RPS9 RPL18 SERF2 PSMB3 ECH1 UBXN1 PRAF2 BEST1 GRINA MFGE8 RPL3 RPL37A S100A11 FADS2 ASS1 MZT2B RPS27 GAPDH RHOG
SHMT2 HS1BP3 AKR1A1 MZT2A KIFC3 PFN1 PHLDA3 SCAND1 SSR4 CEBPB FDFT1 MYL12B SLC48A1 URGCP-MRPS24 SCD BLOC1S1 TXNL4B ETV4 CCND2 NME1-NME2 HINT2 LRRC75A IL18 C12orf57 RPL38
EIF3G KRT18 RPP21 RANGRF MVD TNNI3 CTSD TMEM147 ZNF593 HDAC5 PHC2 CDC42EP1 TOM1 RPL29 RPL35 CCL3 EIF3K AVPI1 C11orf68 SNRPD2 RPL36 GSTO1 VAT1 ABHD14B CCL4
M6PR RNF187 YIF1A TRAPPC6A KISS1 BCL2L1 OXLD1 NQO1 RNF181 BEX2 PPP1R35 MT1E NDUFS7 DMKN UROD LY6E SLC7A11 TNFRSF12A SLC25A6 GALE ETV5 PFDN2 RPL4 MDK MAP2K3
SNAPC1 POLR2G G0S2 SMIM29 FES HMGA1 EIF3C CASP4 GADD45GIP1 DDIT3 CST3 APEH SIGMAR1 RPS25 DHRS3 TSEN15 TIMP1 NME2 CUTA DDX39B RPL35A LONP1 TMEM205 MFSD2B CHKA
SESN2 TAF10 ITGA3 KRT81 KRT34 GLRX LMBR1 SLC7A5 RPLP2 MRNIP C19orf33 MYEOV CTU2 ATP5F1D COX6A1 RPL7A NDUFAF3 PGP RPSA COX4I1 CCNI CSTA SSC4D CUEDC2 EIF1
COX6B1 FKBP9 ETHE1 KCNH8 ABHD4 FGF21 MCRIP1 CYSTM1 AP5Z1 ERGIC3 VPS28 SLC1A4 RBCK1 SLC2A6 PQBP1 FAM3A IMPDH2 RPL8 CTU1 JDP2 ITGB5 SFTPA2 SHANK3 RNASEK TMEM134
ELOB TIMM44 PSPH ADM2 PRDM16 MRPL37 LGALS1 TRMT112 NTPCR SNX22 PHB2 ASNS IFI30 PHPT1 RPL26 CNPY2 KRTCAP2 ERP29 CIAO2B NAXE COMT SERP1 TSPO IER2

Decreased expression (147):
ID1, TPM1, PDXK, JPT1, CPA4, SDF2L1, EDN2, PTMA, PDLIM1, HNRNPA2B1, PSMD2, HNRNPD, CALM2, VPS72, CALR, PGK1, TAGLN, WNT11, PFDN1, MAGED1, GLS2, HAPLN3, RPN1, COL1A1, POTEF,
PCLAF, MRGBP, CALB2, RRM2, TFDP1, CCT7, KRT17, KRT75, CRELD2, CLIC3, CGB3, CCDC80, RBM3, MYL6, TGFBI, MRPL14, REXO2, EEPD1, LDHA, STMN1, CENPM, CLPTM1L, HNRNPAB, CNN1, CNN3,
TMSB4X, ANXA2, GID8, UBE2C, THY1, NES, SPARC, POLR3K, NOTCH3, XRCC6, PRDX1, NREP, SYNPO, DNAJC8, GINS2, VCP, DHRS2, TUBA1B, BIRC5, S100A2, COTL1, CAV1, SCX, XPO1, MARCKSL1,
CENPX, ANXA6, DEF8, CCNE1, CA12, ACTG1, ANP32E, ROGDI, ANAPC15, CSE1L, GNB1, TUBB, HNRNPA1, IKBIP, CRIP2, MELK, ARL4C, LOC112694756, ANXA8L1, TOP2A, CENPF, SUMO2, MAGEA3, DNAJA1, CCDC167,
FEN1, ID3, CGB8, RAN, SHCBP1, EIF4G2, AP2M1, UGGT1, MICALL2, COA1, RHOBTB3, STK25, MCM3, EEF1A2, P4HA2, LRRFIP2, HNRNPDL, YBX1, TAF11, BMP4, MFAP2, MAB21L4, PDLIM7, TIAM2, MTCH1,
PCBP1, CIRBP, ESYT1, SRSF3, CDCA8, TMED9, MCM7, GFPT2, HDGF, CSDE1, SLC25A10, LCTL, FSTL1, COL16A1, SNRPG, ACKR3, ARHGEF40, NPLOC4, IDH2, ATOX1, SGCB, OSBPL2
